# STAG2

Organism: Homo sapiens
Source: Enrichr library LINCS L1000 CRISPR KO Consensus Sigs
Set type: genes differentially expressed after knockdown, knockout, mutation or overexpression of the named gene
Resource: https://maayanlab.cloud/sigcom-lincs/#/Download

Up-regulated or higher (243):
ABCB1, ABLIM1, ACAT1, ACD, ADAMTS1, ADCY1, ADGRG6, AGT, AHNAK2, AHSG, AKR1B10, ANGPT1, ANO1, AOPEP, APOB, ARHGAP29, ARID4B, ATF3, ATP8B4, AUH, AVL9, BAD, BEX1, BICD2, BNIP3,
BTBD3, CA12, CA2, CA4, CAMLG, CASP7, CAST, CCNB1IP1, CCND1, CD200, CD69, CDC25B, CDH1, CEBPD, CEP192, CEP55, CEP76, CIAO3, CLEC3B, CLNS1A, CLPX, COBL, COL15A1, COL18A1, COL9A3,
COQ8A, CP, CSTA, CTSV, CX3CR1, CXADR, DCLK1, DDIT4, DEFB1, DEPTOR, DHCR7, DKC1, DLK1, DSP, EAPP, EFNA1, EGR1, EHBP1, ELK3, ELP1, EMP1, EPB41L4B, EPCAM, EPHA3, EPN2,
ESR1, ETHE1, ETNK1, F2RL1, FGF9, FKBP1B, FRY, FXYD3, GATA3, GCNT1, GGCT, GLDC, GLUD1, GMDS, GNAI1, HEBP2, HERPUD1, HMGCR, HPGDS, IDI1, IMPA2, INA, INPP1, INPP4B, INSIG1,
INTS13, IQGAP2, KIT, KLF5, KLF6, KLK5, KLK7, KRAS, KRT14, KRT15, KRT16, KRT17, KRT18, KRT19, KRT23, KRT5, KRT6A, KRT6B, KRT8, LAMA2, LAMA3, LIMK2, LSM5, LTF, LY6D,
MACF1, MAOA, MAP7, MATN2, METTL17, MFAP5, MRPS30, MSMO1, MTM1, MTUS1, MXI1, MYB, MYO6, NAA15, NBPF10, NDC80, NEFM, NOL8, NRN1, NUP85, OAT, OSR2, OXA1L, OXTR, PDCD4,
PDGFA, PDLIM1, PEG3, PERP, PHLDA2, PI3, PLLP, PLS3, PNN, PODXL, PPL, PPP2R5E, PPP4R1, PROM1, PRPF3, PSAT1, PSMD10, PSMG2, PTPN3, PTPRZ1, PUF60, RAB25, RABGGTB, RAI2, RAMP1,
RAP1GAP2, RBBP7, RBBP8, RBM47, RCAN2, RFX5, RGS1, RMI1, RPL10, RPS4Y1, RPS5, S100A14, S100A7, SCGB2A1, SCNN1A, SELENOP, SERPINA3, SERPINB2, SERPINB6, SESN1, SFN, SGCB, SGCE, SI, SKP1,
SLC25A5, SLK, SLPI, SMC3, SNAP25, SNTB1, SPINK2, SPRR1B, SPRY1, SPTSSA, SQLE, SRPX, SSBP2, STAG2, STK26, STMN2, STXBP6, SUN1, SYT1, TACSTD2, TENM1, TEX10, THAP12, THBS2, TJP2,
TMEM45A, TMOD1, TNFAIP8, TOX, TRIM37, TSC22D3, TSPAN7, TTF2, TUBB2A, TUBB6, TWF1, TXN, UBL4A, VAMP7, VPS72, VSNL1, ZBED2, ZIC1

Down-regulated or lower (247):
CDH3, MDK, CHI3L1, IFIT2, TFPI2, GFRA1, FBP1, GLB1L, TGFBI, SLCO1B3, IFI6, RRBP1, FUT8, ADA2, BICC1, CD19, HCK, AKAP8, CD8A, PHLDA1, BCL2A1, CEACAM6, FZD2, GNG11, PSAP,
STXBP2, EIF5A, FSD1, ZBTB20, LXN, KDELR3, CXCL12, AXL, FMO1, MEIS2, PPARG, BHLHE41, SLC16A4, SLC25A37, TARP, CYP4B1, ID3, TGM2, AOX1, AQP9, RASSF2, CHIT1, TPBG, FSCN1, MSRA,
CD40, STAT4, COL11A1, ECM1, IGF2BP2, P3H2, GLIPR1, SAR1A, MMP3, FHOD3, GALC, NPL, CXCL13, TCL1A, EGFR, NUDT4, CD79A, PLIN2, CNPY3, FEZ2, GREM1, TGFB1, SEZ6L2, IKBKE, CTSK,
TJP1, PLEK2, POU2AF1, SLAMF7, MMP2, CHIC2, TYROBP, CXCL14, SH3BGRL, ECHDC2, IFI44L, NR3C1, NR1H3, HMOX1, GALNS, PRKCB, ICAM1, TSC22D2, MX1, PHKA1, EFEMP1, DUSP6, UCP2, S100P, MYL9,
EEF1AKMT3, BST2, TST, PIP4K2A, TSPAN13, EIF5, ISG15, IFITM1, SPOCK1, JCHAIN, PLEK, PTGES, ATP6V1B2, TYMP, IRF7, IL11, SPAG4, CTSD, NPTX2, PSCA, IFITM3, CYP27B1, HLA-DOB, OPHN1, IL7R,
CXCL1, HLA-F, PPBP, TMEM158, MMP12, GPX1, SRRD, MS4A1, ADGRG1, ALDH2, KMO, PLA2G2D, EPYC, LOXL2, ANK2, OAS2, GZMK, PLA2G2A, ABHD6, PDIA3, EPHB2, IFI27, GDF15, STUB1, ACP5,
CXCR4, OAS3, ADAMDEC1, LPXN, IGFBP4, TM6SF1, TENT5C, LYZ, BANK1, TBC1D8, RNASE1, AKAP8L, BID, PPP1R3C, MT1E, NRP1, DVL3, PRKCD, KCNJ2, THBS1, CYBA, AQP3, PLA2G7, PRR15L, NES,
IGF2BP3, HDGFL3, CAPG, PRKCA, SIM2, ARMCX2, ADGRG2, LEF1, MBOAT7, CHAC1, SRGN, CDC20, SRC, SLC7A7, UGT2B28, ARPP19, BNC2, BASP1, CYBB, CD38, SFRP4, PSMB9, RARRES1, TMEM63A, G0S2,
PRDX2, RHOBTB3, IRF8, DHRS3, PTGDS, ALOX5, FCGR3B, CD72, ASXL2, STC2, PAK6, CHST2, SRPX2, RARRES2, TPP1, KLRB1, ROBO1, MSANTD2, GATAD2A, HNMT, CLGN, MMP9, MME, LGALS3BP, MMP1,
SLC1A1, CDH11, CXCL9, CKAP4, OAS1, CSF2RB, ST3GAL5, GMPR, C7, PEX11A, SCUBE2, GOLGA8H, ADGRE5, TNFRSF9, UBE2L6, AOC1, VPREB3, ID1, CTSS, NPIPB3, IFIT1, CYB5A
